Regulartory Role Zcchc24 Machinery GSE66632 1
Homo sapiens, Enrichr library RNAseq Automatic GEO Signatures Human

Study: GSE66632
Set type: genes differentially expressed between conditions of a GEO RNA-seq study

Up-regulated or higher (250):
SDCBP ATOSA C9orf78 SPTY2D1 GBP2 LATS2 MCL1 HERPUD1 VAT1 MOAP1 SUCO ISG15 NUPR1 PPP2R5B KBTBD8 PAIP2B ARRDC3 KDM5A MXD1 ZNF704 TMBIM6 AHNAK2 KDM4A DICER1 SENP2
INPP5F MTMR9 MAGEA2B RMND5A IKZF5 YPEL2 GTF2IP4 H2AC6 PPP1R18 UBE3C PHF21A SRPK2 SUDS3 BMF RNF40 ATP13A3 VAMP2 WHAMM MTF1 KDM5B LMBRD1 FURIN PHF6 ARPC3 KIFAP3
TAOK3 SYNJ2BP DNAJB9 ERRFI1 OPTN ZHX1 CDKN1B NCEH1 ZBTB5 DAPK3 TRIM52 CBLB ATF5 LIMA1 BRD2 FEZ2 ZBED6 TRIM16 DUSP22 RABL6 GABARAPL1 SLC3A2 HBP1 GCC2 ATXN7L3B
HEXIM1 ANKRD10 JMY NEMF TLE3 TAF7 ABI1 ITGA5 SERTAD1 CHD2 PRKAR2A UFC1 CNST RPS6KA5 PANX1 H2AC25 PBXIP1 GLIPR1 ATP6V1D SCFD1 KIDINS220 WDR26 GNPTAB PPM1K FOXO4
PITHD1 ARID5B CREBRF OGA LZTFL1 ILK CDK6 RSL24D1 CALCOCO1 PEX11B PSEN1 RBM48 NCOA3 CDH19 FIGN MTMR3 MKRN1 TERF2IP FAM199X H2BC21 B4GALT6 FRMD5 AKAP12 SERPINB8 KDM7A
SERINC1 SYNGAP1 H1-2 DGKI GOLGA8B MET EPC2 ZBTB7B KDM3A USP47 RABEP1 CDKN2B MED13L ZFC3H1 EXD2 AKAP13 KLHDC10 UBAP1 AP000769.1 KIAA0232 TFPI ZNF148 PJA2 NEK7 SAT2
STX6 ERBIN NCOR1 TMEM59 ZRANB1 SNX16 MED1 SERTAD2 ILRUN ABL2 GALNT10 CASP3 PDLIM5 DNAH6 ZNFX1 ATP6V0A1 CCSER2 ASH1L MGAT4B KIF3A CSNK1G1 PRKAB2 LRRFIP1 DPYD WASL
CACUL1 F2R FAM3C ZNF841 AKT3 TUSC2 TIMP2 DUSP5 CCPG1 KIF13B EIF4E2 BRWD3 FOXN3 IRGQ GTF2I PCSK5 FAM168A CLK1 BTAF1 CIRSR DCBLD2 H2BC12 FAM3C2P RNF169 TSPAN6
PRDM4 GARS1 HELZ2 RP11-43F13.1 PEAK1 RSRP1 CPEB4 AFTPH ATG2B IER2 SRP14 ATP6AP1 DEPDC7 MXD4 ZNF654 BACH1 NXF1 RB1CC1 SLC4A1AP TSC1 SUPT5H SREK1 FBXL20 C1orf216 RICTOR
ELOA ALAS1 CIPC DNAJC2 H2AC19 BCL6 RIOK3 AC024560.3 KMT5B ODC1 COX7C RIPK2 CTNND1 TULP3 MOSMO RND3 KLHL28 SESN2 PTPN21 HIVEP2 YPEL5 ATG14 CCN2 VAMP1 REV3L

Down-regulated or lower (250):
SEC24C, MCAM, CLSPN, CDK2, SLC7A5, TMEM229B, BUB1, SAPCD2, MCM2, CENPI, ANKRD52, MYBL2, FOXRED2, TXNDC12, IFI30, ATP7A, KIF23, KIF20A, NNT, PCNA, CDC20, ASF1B, TOMM70, PLK4, MAD2L1,
E2F1, GLUD1, GTSE1, PRR11, NIPSNAP1, HMMR, APOBEC3B, EI24, SKP2, ADAMTS14, ANLN, IQGAP3, VGF, CEP55, CKMT1B, BIRC5, ZWILCH, GSTT2B, ITGA6, TCOF1, MTCL2, GAS1, EDEM1, ZNF207, CDC6,
SLC39A14, HDAC4, SDC1, GUCD1, CCNA2, NCAPG, KDELR3, OAT, CNN3, TFDP1, PLAT, AADAT, AK4, TXNDC5, ECH1, UBE2S, POLD1, STK39, ARHGEF39, ASAP1, LGALS3BP, NAV1, NCAPG2, TOPBP1, MLXIP,
KIF18B, SH3BP4, PRC1, NT5DC3, SH3PXD2B, POLA2, AIF1L, QSER1, CCNB1, EMP2, NCAPH, MPP1, VPS26C, SERTAD4, MCM3, IL13RA1, MT-CO1, ERBB3, TRPM8, ZWINT, PALLD, TMEM123, PSIP1, AURKA, TYMS,
TK1, CBX5, ME2, SLCO4A1, IVNS1ABP, SRPX, RHOBTB2, CMTM4, RRM2, SLC31A1, ADCY3, PIGT, ERGIC1, CENPM, CKS1B, CDCA7L, MZT2B, LGALS1, ADGRA3, DUSP7, HJURP, FOXM1, DNPEP, GJB1, LRP8,
PRUNE2, PBK, ATP8B2, POGLUT3, DEPDC1, NES, AKR1B1, TYRP1, FANCI, TUBA1B, NCAPD2, UBAP1L, TPP1, TRIM14, TACC3, BRCA1, SCARB1, ABR, TIMELESS, SPDL1, MGAM2, CHAF1B, TXNL4A, CREB3L2, TAF15,
AURKB, NUSAP1, LRATD2, PROCR, SEMA5A, UBIAD1, PKMYT1, FANCD2, GPX8, LDLR, SLC29A1, ITGB5, B4GALT2, ITGA9, SLC35B4, CENPA, CCNF, CDH2, MYO10, EEF2K, MELK, VCAN, CERK, CIT, TRAM2,
IGSF3, ESCO2, ST6GALNAC3, ANTXR1, THEM6, LPCAT2, SHMT1, CBR3, ARPC1B, KCNS3, BACE2, BUB1B, MCM4, SLC5A4, DUT, THBS1, TICRR, RNASEH2A, PMEL, TXNIP, CDK1, DPYSL2, RPL39L, NUP153, SLC6A8,
MELTF, SARM1, CCN3, CAPN3, ESPL1, BEST1, KIFC1, PLK1, NEMP1, TGFBI, TUBB, MCM10, MKI67, RFC3, DTL, ITPK1, TMEM97, PRKCD, TTLL12, CCNB2, SPARC, SACK1D, TSPAN17, LDHA, CDCA5,
KPNA2, DEK, S100A10, PLA2G6, GSS, FADS1, SNX10, GINS4, HEG1, SREBF2, KIF22, UBE2C, UHRF1, QSOX2, VKORC1, RFC2, PAQR4, TOP2A, SLC43A3, MCM5, PROSER1, TNPO2, KIF4A, XYLT1, ZCCHC24
